Organism: Homo sapiens
Source: Enrichr library LINCS L1000 Chem Pert
Set type: genes differentially expressed after treatment with a drug or compound
Resource: https://clue.io/

Up-regulated or higher (53):
- ADAMTS8 (ADAM metallopeptidase with thrombospondin type 1 motif 8)
- NOX4 (NADPH oxidase 4)
- BRCA2 (BRCA2 DNA repair associated)
- AAK1 (AP2 associated kinase 1)
- CUL9 (cullin 9)
- NOC2L (NOC2 like nucleolar associated transcriptional repressor)
- OGFOD3 (2-oxoglutarate and iron dependent oxygenase domain containing 3)
- CLCNKB (chloride voltage-gated channel Kb)
- ARHGAP28 (Rho GTPase activating protein 28)
- CHRNA4 (cholinergic receptor nicotinic alpha 4 subunit)
- CDC42 (cell division cycle 42)
- OGT (O-linked N-acetylglucosamine (GlcNAc) transferase)
- ASGR2 (asialoglycoprotein receptor 2)
- CEP57 (centrosomal protein 57)
- GABRP (gamma-aminobutyric acid type A receptor subunit pi)
- FBLN2 (fibulin 2)
- GIT2 (GIT ArfGAP 2)
- PRR5 (proline rich 5)
- TRAK2 (trafficking kinesin protein 2)
- BCKDHB (branched chain keto acid dehydrogenase E1 subunit beta)
- MTERF3 (mitochondrial transcription termination factor 3)
- RETSAT (retinol saturase)
- KCND3 (potassium voltage-gated channel subfamily D member 3)
- PTPN6 (protein tyrosine phosphatase non-receptor type 6)
- PDS5A (PDS5 cohesin associated factor A)
- DNTTIP2 (deoxynucleotidyltransferase terminal interacting protein 2)
- NUDT7 (nudix hydrolase 7)
- AKR1A1 (aldo-keto reductase family 1 member A1)
- LOC100170939
- EIF4B (eukaryotic translation initiation factor 4B)
- CD4 (CD4 molecule)
- G6PC2 (glucose-6-phosphatase catalytic subunit 2)
- HNF4A (hepatocyte nuclear factor 4 alpha)
- AFP (alpha fetoprotein)
- NIPSNAP1 (nipsnap homolog 1)
- KHDRBS3 (KH RNA binding domain containing, signal transduction associated 3)
- METTL4 (methyltransferase 4, N6-adenosine)
- ZNF132 (zinc finger protein 132)
- NRG1 (neuregulin 1)
- RPAP1 (RNA polymerase II associated protein 1)
- LIMK2 (LIM domain kinase 2)
- KAT7 (lysine acetyltransferase 7)
- GNL3L (G protein nucleolar 3 like)
- SNHG20 (small nucleolar RNA host gene 20)
- BTN2A2 (butyrophilin subfamily 2 member A2)
- ARHGEF12 (Rho guanine nucleotide exchange factor 12)
- HLTF (helicase like transcription factor)
- ATP6V0E1 (ATPase H+ transporting V0 subunit e1)
- FBXW10B (F-box and WD repeat domain containing 10B)
- TNFRSF25 (TNF receptor superfamily member 25)
- CYP1A2 (cytochrome P450 family 1 subfamily A member 2)
- DTNB (dystrobrevin beta)
- PRY (PTPN13 like Y-linked)

Down-regulated or lower (93):
ABCC6, ABCG1, ACO1, ACYP2, ADAMTSL3, ANKRD49, ANXA7, AOX1, ARRB2, ASB4, AUP1, BECN1, BLOC1S1, BMP3, BRD4, BSPRY, C2, CACNB1, CAPRIN1, CASP5, CASP6, CCDC25, CCDC81, CD3E, CD58,
CDC45, CDK13, CDK7, CEP85, CGREF1, CHD7, CHEK1, CLEC11A, CLTB, CMPK1, COBLL1, COPS8, CPNE3, CPS1, CSNK1E, CYB5B, DAP, DENR, DHRS2, DHX58, DTNA, EIF1, EIF1AX, EMC9, ERG,
FLJ42627, FMO2, FNDC3A, FOXRED2, FUBP1, GALNT1, GATA4, GFPT1, GMNN, HAVCR1, HCG4, HEG1, HERC2P3, HESX1, HLA-DOB, JPT2, KAT6A, LINC00652, MICALL1, NCK2, NPHP4, NRF1, PIN1, PLK1, PPP2R5D,
PYGL, RBM15B, RNMT, SMYD3, STK10, STMN1, STX4, TMEM109, UFM1, ZMIZ1, ZNF586, ZNF768, ZNF783, ZNF813, ZNHIT2, ZPBP, ZSCAN12, ZYX

Set: CPC017 SKB 24H-pp3-10.0
